Organism: Rattus norvegicus
Source: Enrichr library TG GATES 2020
Set type: genes differentially expressed in rat or human cells and tissues after a compound
Resource: https://toxico.nibiohn.go.jp/english/

Genes (558):
Abcc3, Abcc8, Abcg1, Abcg2, Abcg5, Abcg8, Abhd1, Abhd12, Abhd15, Abhd16a, Abhd2, Abhd4, Abhd5, Abhd6, Abtb3, Acaa2, Acad11, Acadl, Acadvl, Acat1, Acbd4, Acbd6, Acmsd, Aco1, Aco2,
Acot1, Acot2, Acot3, Acot4, Acot7, Acot8, Acot9, Acsl3, Acsm2, Acsm5, Acyp2, Adam15, Adam22, Adamts1, Adamts5, Adap2, Adgrg2, Adh4, Adh7, Adig, Adra1b, Aen, Afg2a, Agmat, Ahctf1,
Aig1, Alcam, Aldh1a1, Aldh1l2, Aldh5a1, Ankrd46, Anxa7, Dao, Ap1s2, Apoa4, Apoc4, Apom, APOO-PS, Apool, Appbp2, Appl1, Aqp3, Aqp7, Aqp9, Arhgef28, Asah2, Asb5, Asns, Aspg, Ass1,
Atp2b2, Awat1, B3galt4, Bbs2, Bcar3, Bcat2, Bcl6b, Bmp8a, C18h18orf54, C1S1, C20h6orf136, C2cd2l, C8h11orf65, Ca5a, Cabcoco1, Cacna2d3, Calml4, Calr3, Cap2, Casp4, Cav2, Ccdc28b, Ccdc62, Ccl26, Ccnc,
Ccnd1, Ccng2, Ccno, Cd163, Cd200, Cd46, Cd63, Cdc50b, Cdkl2, Cep152, Chchd6, Chmp1b, Chrna2, Cidea, Cklf, Cldn14, Clec2d2l2, Clmb, Colq, Cmya5, Cnksr3, Coa5, Comtd1, Coq10a, Cpt1b,
Cpt2, Crat, Creld2, Crem, Crot, Cry1, Crybg2, Csrp1, Ctsd, Cxcl13, Cxcl9, Cxhxorf38, Cyfip2, Cyp17a1, Cyp1a2, Cyp26a1, Cyp2d4, Cyp2f4, Cyp2j4, Cyp2t1, Cyp2u1, Cyp3a9, Cyp4a1, Cyp4a3, Cyp4a8,
Cyp4f6, Cyp4v3, Cystm1, Dab1, Ddah1, Ddhd1, Ddhd2, Ddit4, Decr1, Decr2, Dennd2d, Dhrs4, Dimt1, Dio1, Dnajb9, Dpp6, Ech1, Eci1, Eci2, Ehhadh, Eif1a, Eif1b, Eif4ebp1, Elapor1, Elovl6,
Enc1, Enpp1, Epb41l1, Epcam, Ephx2, Ergic1, Etfdh, Extl1, F5, Fabp3, Fabp4, Fabp7, Fads1, Fads2, Fam13c, Fam151b, Fbxo33, Fbxo46, Fbxw17, Fcna, Fetub, Fgf21, Fmo3, Fn3k, Foxh1,
Foxp2, Fzr1, G0s2, Gaa, Gale, Gbgt1, Gca, Gcdh, Gde1, Gemin8, Gfra3, Ggct, Ghitm, Gls2, GM14744, Gnai3, Gnat3, Golt1a, Gpkow, Gpr108, Gpr146, Gpx2, Gramd2b, Grin2c, Gsdmd,
Gsta3, Gtpbp4, Gzma, Hacd2, Hadha, Hadhb, Hdc, Hddc2, Hdhd2, Hdhd3, Hibch, Hip1r, Hlcs, Hmgcl, Hmgcs2, Hnf4a, Hscb, Hsd11b1, Hsd11b2, Hsdl2, Hspa4l, Hspb1, Hspd1, Htatip2, Hyal3,
Hycc2, Hykk, Hyls1, Ica1, Icoslg, Ifitm3, Ift25, Igfals, Igfbp2, Igg-2a, Impa2, Inhba, Inhbe, Insig2, Irf2bp2, Irs3, Jam3, Jchain, Kcnj15, Kgd4, Khk, Kifc3, Klf11, Klf2, Klf6,
Krt87, Lactb, Lamc2, Lcn2, Lcnl, Lepr, Lgals3, Lima1, Lin7a, LOC100911946, LOC100912469, LOC100912602, LOC102550606, LOC102550824, LOC102551473, LOC134484068, LOC684841, Lox, Lpcat3, Lpl, Lrp3, Lrp5, Lrrc51, Ltc4s, Lyplal1,
Lysmd3, Lztfl1, Mak16, Mbl1, Mbnl3, Me1, Me3, METTL7A1, MFAP1B, Mfhas1, Mfsd2a, Mgat4b, Mgll, Mims2, Mindy2, Miox, Mipep, Mmd, Mmd2, Mospd2, Mpc2, Msra, Mterf2, Mup4l1, Myadm,
Myh7b, Myo1b, Nabp1, Nap1l1, Nap1l3, Nat8, Nbn, Ndufa3, Nectin3, Neu2, Neurl3, Nim1k, Nipal2, Noct, Nol3, Nox4, Npdc1, Nr1d1, Nr1d2, Nr1i3, Nrep, Nrg1, Nrtn, Nsmce1, NUDT10,
Oaf, Obp3, Osgin1, Pank1, Pank2, Pck1, Pcsk5, Pdcd4, Pdcl3, Pdgfa, Pdhx, Pdia5, Pdk4, Per2, Pex11a, Pex19, Pgrmc2, Phf19, Phgdh, Phlda3, Pik3c3, Pip4p2, Pkdcc, Pkib, Pklr,
Plaat3, Plin5, Polg2, Polr1e, Popdc2, Ppp1r10, Ppp1r14a, Ppp1r3b, Pradc1, Praf2, Prkab1, Prlr, Prmt2, Prodh1, Prss32, PRSS43, Psat1, Ptbp2, Pter, Ptgfrn, Ptprf, Ptprk, Ptprm, Qpct, R3hdm2,
Rab30, Rasgef1b, Rbbp8, Rbp1, Rbp2, Rcan1, Rdh5, Retsat, Rex1bd, Rhof, Rnaseh2c, Rnd2, Rnf152, Rnls, Rogdi, Rprm, Rtn4, Rtn4rl2, Rxrg, S1pr1, Sbspon, Sdc1, Sdc4, Sdf2l1, Sdr42e1,
Sel1l, Selenow, Serpina4, Serpina7, Serpinb9, Sesn2, Sez6, Sgcb, Sh3bgrl2, Sh3yl1, Shank2, Shb, Sirt4, Skida1, Skil, Slc1a2, Slc22a5, Slc22a8, Slc25a15, Slc25a20, Slc25a25, Slc25a48, Slc26a1, Slc27a1, Slc27a2,
Slc29a1, Slc2a2, Slc2a5, Slc35d2, Slc37a4, Slc39a8, Slc3a2, Ca1, Slc43a1, Slc46a1, Slc4a4, Slc66a3, Slc9d1, Slco1a6, Smco4, Smim1, Snx10, Xdh, Sorl1, Sparcl1, Spin2b, Spink1, Spmip11, Spp1, Srsf1,
Srsf9, Ssx2ip, St3gal1, St3gal6, Stac3, Stard3nl, Stard5, Stn1, Stradb, Styxl1, Suclg1, Sugct, Sulf2, Sult2a6, SUPT3, Susd2, Syf2, Synpo, Taf1c, Tcerg1, Tcn2, Tef, Ten1, Tent5a, Tent5c,
Tfrc, Thnsl1, Thrsp, Thumpd1, TIC1, Timm10b, Timm21, Tkfc, Tmbim7, Tmem106b, Tmem143, Tmem184c, Tmem37, Tmem38b, Tnfrsf9, Tnfsf13, Tob2, Tom1l1, Tor3a, Tpd52l1, Tppp, Trak2, Trib3, Tsc22d1, Tsc22d3,
Tsku, Tstd3, Tusc3, Txnrd3, Ubxn8, Ucp3, Ugp2, Ugt2b34l1, Unkl, Usp2, Usp38, Usp9x, Vcl, Vldlr, Vnn1, Vwa8, Wdr43, Wfdc21, Wfdc3, Wipi1, Wrn, Xpnpep2, Ypel3, Zbtb44, Zdhhc2,
Zeb2, Zfp189, Zfp354a, Zfp36l2, Zfp568, Zfp955a, Zscan5b, Zwint

Gene list: 28d BBr
